Organism: Homo sapiens
Source: Enrichr library RNAseq Automatic GEO Signatures Human
Set type: genes differentially expressed between conditions of a GEO RNA-seq study

Up-regulated or higher (250):
ACER2, ACSL5, ACSS1, ACTN1, ADAMTSL5, ADCY1, AGAP1, AGO2, AGT, AKAP1, AKNA, ALDH1A3, ALDH1L2, ALKBH5, ALPG, ALPP, ANKH, ANKRD52, ARHGAP26, ARID1A, ARL4C, ATP4A, ATP6V1C2, B3GNT6, BCL2,
C3, C5AR2, CA12, CABLES2, CACNA1H, CAD, CAPN12, CARD10, CBFA2T3, CCDC88C, CCND2, CD22, CDC42EP1, CDC42EP2, CDR1, CEBPB, CELF1, CEMIP2, CFAP99, CH17-64J14.4, CHDH, CHPT1, CNNM4, COBL, COL18A1,
COL6A3, CPM, CRAMP1, CSRP2, CST1, CTC-487M23.8, CUEDC1, CXXC5, CYP1B1, DAAM1, DCHS1, DCX, DEPTOR, DLC1, DOT1L, EHD2, EN2, ENDOD1, EP400, EPAS1, ERN1, FAM193A, FAM222A, FAM90A13, FASN,
FBRSL1, FCGR2B, FHDC1, FHL2, FMN2, FOSL2, FOXK1, FOXK2, FOXO3, FRMD5, FST, FUT1, GAB2, GABBR2, GADD45B, GAS7, GOLGA4, GPC1, GPR153, GREB1, GRIK3, GRK5, GSE1, GUCY2C, GUSBP3,
HACD1, HCFC1, HIPK2, HIRA, HK1, HK2, HMCN2, HOXD10, HOXD3, HPGD, HR, HSPB8, IER5L, IGFBP4, IGHE, IGHVII-30-43, IL17RB, IRGQ, ISOC1, ITPK1, ITPR1, JUND, KAZN, KCND3, KCNN3,
KDM4B, KDM6B, KIAA1549, KIF21A, KMT2C, KRT13, KRT19, KSR1, LARP1, LBH, LONRF2, LPIN1, LRRC38, LRRFIP1, MAGI1, MANEAL, MAP2K5, MAP3K5, MAST2, MCF2L, METRNL, MLXIP, MMP17, MYOF, NANOS1,
NCKAP5L, NCOR2, NEFH, NFIC, NHERF1, NMRK2, NPTX2, NR2F6, NRIP1, OLFM1, OPHN1, OTOF, OXT, P4HA2, PADI2, PARM1, PGAP4, PGLYRP2, PGR, PITPNC1, PITX1, PKDCC, PLA2G4D, PLEKHH1, POLR2A,
POM121, PPP1R13B, PPRC1, PREX1, PRSS23, PRSS33, PTPRH, PTPRS, PUS1, RAB31, RAD54L2, RAI1, RALGAPA2, RARA, RASGRP3, RCC2, RD3L, RHOBTB1, RNF223, RPS15AP12, RPS6KL1, RPTOR, RRP12, RRP1B, SDK2,
SEC24D, SERPINA6, SERPINB9, SETD1A, SH2B3, SH2D3C, SH3BGR, SHANK2, SIAH2, SKI, SLC6A9, SLC7A5, SLC9A1, SLX1B, SPEG, SPON1, SYNDIG1, SYNE3, SYTL5, TFCP2L1, TGM2, TIMP3, TMEM120B, TMOD1, TOM1L2,
TSKU, TTC39A, TUBA3D, TUBA3E, TUBB8, UHRF1, UNC13B, UNC5A, UPF1, USP31, VASN, VCAN, VEGFA, VIM, WNT16, WWC1, XYLT1, ZBTB4, ZCCHC12, ZCCHC2, ZFYVE28, ZMIZ1, ZNF598, ZNF629, ZSCAN2

Down-regulated or lower (250):
CNIH4, ZNF136, RUMY3, LYPD6, C1D, ZNF277, NUDT12, OAS1, TRIM21, SRP9, MZT1, GAS2L3, ZNF322P1, SSBP2, RP4-539M6.19, RP11-1275J23.3, CRABP2, RP11-651P23.4, NIT1, ABCB7, ID2, SCHIP1, MCTS1, SNX18, STAT1,
LAMTOR5, PLLP, RP11-124L9.1, NDFIP1, ATL1, HMMR, COX6C, ATP6V1D, B3GNT5, ZNF410, RIGI, HOXB7, FAABTP, ARL6IP5, RNFT2, EIF4E, TPRKB, TMSB15B, CD59, SMIM7, IFIT1, TMEM50B, ZNF845, PSME1, DCTN6,
LIN7C, CKS2, TMEM50A, ZNF511-PRAP1, PMS2P10, PSMC6, CXCL14, MPC2, GNB4, AL022397.1, MTX2, CENPQ, CDC42, ANXA1, MME, ZNF608, PCLAF, AC019097.7, FABP5P7, ZNHIT3, APIP, OTULINL, IFI44L, MAGED2, MAGEA2,
BMAL2, GNG12, CA11, SLC13A4, RAP2C, H2AZ1, SYNJ2BP-COX16, ADORA2A, AC008522.1, RPL21, IFI6, TMEM160, SLC35F5, TMBIM4, TRIM69, MAP2, ATAD1, EPSTI1, CASP3, RPA3, RPL17, DDT, LMBR1L, ENY2, AMBN,
RPEL1, RARB, RP11-761N21.2, CBX3, C4orf46, PSMB1, ARL1, PLS3, RFK, SUB1, SAT1, ESR1, TMEM14A, CRYZ, TMEM59, STARD4, OPRD1, DDX60, SEMA3D, ATP6V0E1, BTBD3, HMGN2P5, RAMAC, AC004057.1, ZCRB1,
HEY1, FBXO3, MGST3, PLSCR1, XPNPEP3, HSF2, DCK, MOB4, CNIH1, NDUFA2, CA2, PCNP, TM2D1, RPL41P2, MLF1, FLRT3, RAB2B, ARL6IP6, DUT, PCDH9, STARD3NL, COX5B, PDPN, GNL3L, UBE2L6,
MED18, LYPLA1, B2M, KRT75, CNN3, PSMC1P1, HHAT, CD63, LAPTM4A, ACADL, QPCT, SCP2, RNF13, CYP20A1, TMEM165, IRAK4, SLC8A1, IFIT3, CYP4X1, PET100, SEMA3C, IRF9, RSAD2, IFITM1, TSPAN31,
RPS18, FXYD6, LIPA, ISG15, TTC33, ZRSR2P1, RPL23AP42, BMPR1A, LYPLAL1, RP11-27I1.4, AP1S2, NDFIP2, AC243587.1, IFIT2, RCAN3, TSPAN6, FSTL1, RPS15A, PROS1, CXCR4, SNRPG, PAIP2, RBP1, GGH, POLR2K,
PEX2, TRPC1, GUCY1B1, RCN2, RP2, VPS29, OAS2, SFT2D1, ABRACL, PBK, KATNBL1, TMEM14B, RBX1, NEK7, SKAP2, NPC2, C1GALT1C1, SLX1A, ATP5MG, SLC60A2, SYNJ2BP, STX8, ZNF101, EDIL3, CEBPZOS,
PHLDB2, CMTM6, C5orf15, JKAMP, ARL6IP1, PLD1, LLPH, NDUFB3, RPL26, PPP2R3C, SNAPIN, LEPR, APOBEC3B, BST2, CALM2, SYPL1, RHOC, RABAC1, ITM2B, MRPS28, HSD17B11, IFITM3, TMT1A, SP110, PAMR1

Set: Estrogen E2 C4-12 Relative GSE114260 1
Study: GSE114260
